# Nimesulide_SNU-1

Organism: Homo sapiens
Source: Harmonizome dataset Tahoe Therapeutics Tahoe 100M Perturbation Atlas
Set type: drug perturbation
Association: gene-drug perturbation associations by differential expression of gene following drug perturbation
Measurement: gene expression by RNA-seq

Nimesulide perturbation in SNU-1 cell line (Tahoe Therapeutics)

Increased expression (100):
GAPDH, NFAT5, VCL, RBMS3, B3GALT1, PDE4B, SOX6, GOLGA4, FLNB, ADAM10, JMJD1C, PDE4D, DLG1, EEF1A1, ERO1A, PYGB, CALM2, ZEB1, SSBP2, FOXP1, PABPC1, LPP, MINDY2, RBM39, GPHN,
HDAC9, NF1, EML4, ZNF292, AGAP1, SETD5, DSCAM, PARD3, PFN1, INPP4B, PTK2, EVI5, EGFR, TRIO, EFNA5, NPM1, TJP1, NCOR1, NBEA, KMT2C, ZMYM2, ENOX1, RTN4, DUSP4, PUM2,
P4HA1, MTHFD1L, AHNAK, AP3B1, SCD, TPT1, CPED1, ANKRD11, NAMPT, SBF2, DIAPH3, PPIA, MKI67, BMP2K, MLLT10, FNDC3B, TNRC6B, KMT2E, NUP58, CAMTA1, SLMAP, CACNB4, TRIP12, TCF12, TGFBR3,
CNOT6L, ZFAND3, QKI, LUC7L3, SMNDC1, GBE1, IMMP2L, GLI3, GSK3B, NAP1L1, WAC, PTBP2, YAP1, EPS8, PICALM, UBE2D3, TLK1, TXNRD1, CRIM1, PIAS1, PPP2R2A, MKLN1, ABHD12, ECT2, BNIP3

Decreased expression (100):
- LOC112694756 (uncharaterized LOC112694756)
- PTMA (prothymosin alpha)
- PKM (pyruvate kinase M1/2)
- RPL35A (ribosomal protein L35a)
- TMSB4X (thymosin beta 4 X-linked)
- RPL4 (ribosomal protein L4)
- S100A6 (S100 calcium binding protein A6)
- ENO2 (enolase 2)
- ACTG1 (actin gamma 1)
- LDHA (lactate dehydrogenase A)
- MYL6 (myosin light chain 6)
- RPLP1 (ribosomal protein lateral stalk subunit P1)
- IFI16 (interferon gamma inducible protein 16)
- TMSB10 (thymosin beta 10)
- ARL4C (ARF like GTPase 4C)
- MT2A (metallothionein 2A)
- RPL18 (ribosomal protein L18)
- RPL7A (ribosomal protein L7a)
- RPLP2 (ribosomal protein lateral stalk subunit P2)
- EIF2S2 (eukaryotic translation initiation factor 2 subunit beta)
- RPL26 (ribosomal protein L26)
- RPL9 (ribosomal protein L9)
- UBA52 (ubiquitin A-52 residue ribosomal protein fusion product 1)
- RPS19 (ribosomal protein S19)
- RPS4X (ribosomal protein S4 X-linked)
- HNRNPA1 (heterogeneous nuclear ribonucleoprotein A1)
- ALDOC (aldolase, fructose-bisphosphate C)
- TMED9 (transmembrane p24 trafficking protein 9)
- RPS24 (ribosomal protein S24)
- FBLN2 (fibulin 2)
- SQSTM1 (sequestosome 1)
- RPL31 (ribosomal protein L31)
- TPM4 (tropomyosin 4)
- RACK1 (receptor for activated C kinase 1)
- EIF4A2 (eukaryotic translation initiation factor 4A2)
- ASNS (asparagine synthetase (glutamine-hydrolyzing))
- RPL23 (ribosomal protein L23)
- PRDX2 (peroxiredoxin 2)
- IRS1 (insulin receptor substrate 1)
- PPP1R15A (protein phosphatase 1 regulatory subunit 15A)
- RPL13A (ribosomal protein L13a)
- IFITM1 (interferon induced transmembrane protein 1)
- RPS27 (ribosomal protein S27)
- RPS25 (ribosomal protein S25)
- ESF1 (ESF1 nucleolar pre-rRNA processing protein)
- SPTAN1 (spectrin alpha, non-erythrocytic 1)
- SF3B2 (splicing factor 3b subunit 2)
- AXIN1 (axin 1)
- DHPS (deoxyhypusine synthase)
- EEF1D (eukaryotic translation elongation factor 1 delta)
- GOLGA3 (golgin A3)
- ZNF608 (zinc finger protein 608)
- BLTP2 (bridge-like lipid transfer protein family member 2)
- MT1X (metallothionein 1X)
- TOMM7 (translocase of outer mitochondrial membrane 7)
- ANAPC16 (anaphase promoting complex subunit 16)
- AARS1 (alanyl-tRNA synthetase 1)
- ILK (integrin linked kinase)
- DENND2D (DENN domain containing 2D)
- RPS9 (ribosomal protein S9)
- CCDC107 (coiled-coil domain containing 107)
- FER1L6 (fer-1 like family member 6)
- H1-4 (H1.4 linker histone, cluster member)
- CDC14A (cell division cycle 14A)
- RPS27A (ribosomal protein S27a)
- EEF2 (eukaryotic translation elongation factor 2)
- ARHGEF10 (Rho guanine nucleotide exchange factor 10)
- NACA (nascent polypeptide associated complex subunit alpha)
- RAB13 (RAB13, member RAS oncogene family)
- ARL6IP5 (ARF like GTPase 6 interacting protein 5)
- RPS12 (ribosomal protein S12)
- ABCA10 (ATP binding cassette subfamily A member 10)
- BRD2 (bromodomain containing 2)
- MED6 (mediator complex subunit 6)
- LAMTOR5 (late endosomal/lysosomal adaptor, MAPK and MTOR activator 5)
- NME2 (NME/NM23 nucleoside diphosphate kinase 2)
- PHPT1 (phosphohistidine phosphatase 1)
- RNF6 (ring finger protein 6)
- EIF4A1 (eukaryotic translation initiation factor 4A1)
- MYC (MYC proto-oncogene, bHLH transcription factor)
- CCT4 (chaperonin containing TCP1 subunit 4)
- UQCRB (ubiquinol-cytochrome c reductase binding protein)
- FAU (FAU ubiquitin like and ribosomal protein S30 fusion)
- HMGB2 (high mobility group box 2)
- ERGIC3 (ERGIC and golgi 3)
- PRMT2 (protein arginine methyltransferase 2)
- CEP250 (centrosomal protein 250)
- S100A4 (S100 calcium binding protein A4)
- ISG15 (ISG15 ubiquitin like modifier)
- HLA-A (major histocompatibility complex, class I, A)
- TUFM (Tu translation elongation factor, mitochondrial)
- RPS15 (ribosomal protein S15)
- POLGARF (POLG alternative reading frame)
- SRSF5 (serine and arginine rich splicing factor 5)
- LRPAP1 (LDL receptor related protein associated protein 1)
- RPS11 (ribosomal protein S11)
- SCML1 (Scm polycomb group protein like 1)
- GABARAP (GABA type A receptor-associated protein)
- COXFA4 (cytochrome c oxidase associated subunit FA4)
- DHRS2 (dehydrogenase/reductase 2)
